Organism: Homo sapiens
Source: Enrichr library Sciplex Drug Perturbation Signatures 2025
Set type: genes differentially expressed after treatment with a drug or compound
Resource: https://jaspar.elixir.no/

Up-regulated or higher (500):
ERCC3, DCAKD, DTL, PRPF40A, ZFP36L2, CLASP2, ANP32A, TXNRD1, SMC3, PDLIM5, FANCM, RALGAPA1, MED29, KIAA1671, ACIN1, RPS14, SCLT1, STOM, ATP13A3, ANKRD17, TMEM135, MAML3, SIGMAR1, SMIM44, TCF7L2,
HACD3, TNIK, KPNA4, TOP2A, SIK3, CD109, BRI3BP, TRAPPC9, RMDN1, RPS7, UBXN4, SSH1, KIF14, TRIM27, ACO1, PLEC, TAF15, NEB, PRXL2A, NACA, GAN, FANCA, SELENOI, ADD3, CA12,
RPS6, ACSL3, BASP1, MSRB3, GNS, UBE4B, MAP2K6, USP9X, KPNB1, PCM1, RMND5A, GRB2, PTAR1, SSR2, MTR, LITAF, NAV2, POLR1B, STK11IP, SFTPA2, GNPDA1, KRT81, CD151, MIA3, KIAA0319,
MGST1, IPO9, NPEPPS, MYH9, YWHAQ, DIAPH1, KTN1, SLC5A11, LIMCH1, LIMD1, ANO6, PTPRA, KLF7, ADGRL2, ADAM9, DST, SPATS2, SLC39A14, TBCE, MGRN1, CLDN2, IQGAP2, ACLY, BTN3A3, HNRNPD,
SRBD1, LMAN1, POLR3A, SHPRH, CBX5, PRELID1, DNAJA1, LIN54, MACROH2A1, IKBIP, CD44, REV1, BRCA1, TTC23, CUTC, FGF13, CANX, ATL2, RNF216, SKIL, CEACAM6, NQO1, PANK2, INVS, KIF21A,
GMCL1, COPA, CTSL, MFGE8, TMPO, SEC31A, LARP7, RPS13, ZNF281, VKORC1L1, ZC3HAV1, PSMD4, PLAGL1, COX4I1, RND1, MLLT3, CAVIN1, TBCD, TOGARAM1, NUP160, ATP8B1, ERMP1, RASA2, PHB2, TBL1XR1,
TMTC3, RAB14, FAM168B, KRT8, CNTNAP3, TOPBP1, GOLM1, SLC12A2, SPG11, PDE3A, PBX1, SNX9, VPS72, VEGFB, RAB10, CHST11, AGR2, SLC39A9, PSMD2, CALR, CDC25C, FADS2, CUEDC1, PIAS1, PPP1R8,
LRPPRC, BIN1, DNAJC5, TYW1, TPM3, SSRP1, MAN1B1, LNPEP, PUM3, ZC3H13, ANXA1, CTSB, XRCC5, HADHA, CENPF, CSDE1, SNRPA, SMIM14, LANCL1, ELP3, ALMS1, EVA1C, ILF3, REEP5, CALM1,
ORC6, TM4SF4, PRDM2, UBB, GLG1, DLGAP5, TAGLN2, ATP2A2, EPB41, SERBP1, ACTR3, GAPDH, ATG10, RBMS2, EIF4B, TNFRSF1A, MAP3K2, AGPAT3, PTGS2, DDAH1, NAA50, DNAJC10, PPP3CA, FGD4, POLR2A,
CACUL1, GOLGA4, DSPP, SETD2, ZZEF1, ZNF569, PRSS3, RPLP0, LARS1, CDC73, RPS11, NR5A2, CCDC57, EXOC6B, KNTC1, DHRS3, METTL6, MADD, SPSB1, PDIA6, MUSK, GLE1, RBM17, APRT, TESC,
UGDH, SRRM1, PRELID2, SHTN1, SNRPB, IWS1, QSER1, SLC1A5, TM4SF1, DPYSL2, DCBLD2, ARPP19, CD2AP, LSM14A, VMP1, SON, AFF4, PPP6C, MPHOSPH9, PON2, LRRFIP1, GNB1, ZFP36L1, ENO1, CASP8,
CNOT1, RBL1, ZNF461, CERS6, FRK, ASPH, SNU13, RBM47, NUP155, S100A6, CRTAP, KYNU, MAP7, OPA3, HELLS, TMCC1, NAA10, WWOX, CPSF6, SLC30A9, SCFD2, ECD, IQGAP1, GPRIN3, EML6,
RRBP1, ECT2, CPSF7, C1RL, ADGRE5, ADNP, RPL4, CEP83, SCAPER, HSPA5, RPS19, BBS9, CLIP1, PRC1, MAVS, SLC11A2, SH3RF2, KRT7, ELF2, TYW1B, ARB2A, KHDRBS1, MIDN, TIMCC, RPL23A,
MED13L, HOMER2, METTL2B, MIB1, TAF3, SYNE2, BAZ1B, TBC1D5, TONSL, EIF4G1, GINS2, GCLM, IMMP2L, RPS6KB1, RPS29, POLR2L, PPP1R13B, CNBP, ANAPC16, MELK, RNF19A, NUDT19, TMTC4, CKAP4, MORC4,
UBE3D, PDE4B, BCLAF1, MRC2, BTBD7, YWHAB, RPS27A, ATP1B1, SREBF1, S100A4, INTS6, ODR4, HNRNPF, RECQL, LGMN, CEP95, RPN2, TCP11L1, HSPA8, CHD6, PNPT1, FTL, CNTN1, STIM1, PM20D1,
GPRC5A, GCLC, IGFBP6, TECPR1, TUT7, CMIP, SH3PXD2B, RPS21, SRSF9, TALDO1, CENPP, ADD1, TSPAN4, PLXNA2, TTC3, COPE, RIOX2, NEBL, SPTBN1, NLN, WDR7, UBL4A, ALDH1A1, RPS5, GLB1,
ARRB2, RPL13A, SCD, HSP90AA1, COX7C, CKAP2, EIF5AL1, CPNE1, RNF43, RTN4, SLC2A1, TMSB10, YIF1B, CLPTM1, GSTCD, MLLT10, RPL19, VAPA, NRCAM, ANXA4, PLD5, G2E3, NOP58, CTSD, DIAPH3,
ARHGAP21, AKR1C2, CTNNB1, SIPA1L3, RPL37A, KDELR1, ALDH3A1, AKR1B10, KMT2C, VPS25, ZMYND11, MAP1B, PPM1G, PAN3, MKI67, VPS13D, SMYD3, TXNDC17, CYP24A1, AHNAK2, YY1AP1, GNAQ, RBPJ, OLA1, RPLP2,
KNL1, MUC5AC, PIR, MAGT1, RPL15, TUBA1B, NOVA1, SCARB1, ITGA2, NUP62, RNF213, POLA1, MARK3, ERC2, LDHB, DIDO1, TPM2, DEPDC1B, TFDP2, ARID1B, XPO1, LPIN1, CELSR2, RHEB, GPX2,
FN1, LAMP1, ICE2, UBP1, PES1, EHBP1, PHACTR4, BRIP1, PPIB, INPP4B, HSP90B1, PLCH1, SLC35A4, DHX32, MARCHF7, CCNI, STAT6, HMMR, EXOC4, INHBB, MLEC, ETNK1, PLEKHM2, ABTB3, ATP11C

Down-regulated or lower (500):
GMDS AKR1C3 SDCCAG8 SH3KBP1 HMGCS1 PPCDC HIPK2 RERE MAPK8 VPS13A GRB14 AHI1 SYTL2 UGGT2 ACOT11 TMEM87A MEF2D MRPL1 RUSC2 PLPP1 DNAH14 CTBP2 TRPC4AP CARMIL1 TPT1
PPM1B DNASE1 ABCC3 PPFIBP1 IGF2BP3 USP8 ZFR BCAS3 UHRF2 RPAP2 GFPT1 SEC11A FBXW7 GSAP NTMT1 RNF145 PDPR AKAP12 MAPKAP1 ZFHX3 TP63 AKAP8L GSPT1 MTRFR SQSTM1
ZSWIM6 USP32 STOX2 PGK1 HNRNPH1 ARHGDIA ARHGAP35 SRC SLPI SNRNP200 PTPRF SBNO1 TACC2 NOSTRIN NINL HGD SMPD4 WDR70 MRTFB CYRIB PRTG ABI1 FTO MIGA1 PTPRG
RAP1GAP2 BHLHE40 NRP1 KIF13B PHF21A AKAP13 FARS2 LRP1B PLD3 LRP10 FLNA PHKB MAP3K8 NEO1 CST3 DCAF1 MAP4K4 SEPTIN6 R3HDM1 BTRC RBL2 MTUS1 SHANK2 TUBD1 SCAF11
RAB2A CNTNAP3B SENP6 AOPEP ZNF438 METTL16 PDIA5 OPHN1 SHMT1 SLC20A2 EML4 WWC1 MEF2A PPP1R9A EPHX1 P4HB ANXA2 NCOA3 WIPF2 CACNA1D SNX29 CAPZA2 RPL12 N4BP2L2 ARFGEF2
RBM6 GNE BICC1 LMBR1 RDX HDLBP SCAMP2 VPS35L PDSS2 FOSL1 ITGB5 PPP1R12A GABRB3 RABEP1 GANAB PPP4R1 ZNF609 SLC17A5 CLASP1 ANXA11 USP14 NUMB ATP6V0A1 AKR1B1 FHIT
TMEM192 MAP4 SEPTIN9 CRIM1 ACTN1 HSPD1 LMO4 CAB39 SND1 GPD2 HUWE1 MPG PTPN12 HM13 DDX52 ANAPC5 PCDHB16 THRAP3 PTPRM AK8 PDE4D ASXL1 USP53 RALY WNT7B
AHCYL1 YWHAZ GOLM2 PFKP SHLD2 NAP1L1 TFPI IDH1 TGM2 THOC2 EPB41L1 ARHGEF11 LIMK1 ZNF430 PTK2 HIP1 KHSRP ABCC1 DAPK1 RIC1 EPN2 UBAP2 IGFBP4 USP36 DNAAF9
GOLGB1 ESYT2 CEP295 ERBIN APTX MYO6 AGFG1 ABCC4 SYT1 STK24 CDK19 TTC7A NUP98 CACNG8 UBE2H SLC38A1 CSRP1 PDE3B UBE2K BBX ERRFI1 ARIH1 PCSK5 UBE2E2 LMNA
MTMR9 FAM107B RDH10 BMPR2 ERC1 EAPP DHX33 PMEPA1 MDM2 ASAP1 AXL PRKDC PTEN ARHGAP5 REPS1 SLC35F3 SMG1 RBFOX3 ARHGAP12 TBC1D16 DIP2B ST3GAL3 ARL15 RAPH1 CAMK1D
KIF13A PHACTR2 GLIS3 SERPINA2 MYO1E RIOK3 ADCY9 MYO10 SPAG7 PSEN1 FNDC3B HIBADH POTEF CUX1 RPL6 ZC3H7B NRDC CNKSR2 RIN2 CAMSAP1 RILPL1 PARD3 XPO5 UTRN SLC2A3
BTBD9 MYO1D IGBP1 SMOC1 MFHAS1 PCED1B FAM13B MCU UBR4 TNRC6B KDM6A LTBP1 KMT5B EWSR1 BICD1 TM4SF20 RFX3 CSTPP1 CCNY FGD6 THSD7A SEPTIN10 SBF2 ATG7 CAMSAP2
CDK6 CMTM8 CLPX CLIP2 MAP3K14 FEZ2 DOCK5 ZMYM4 COG5 TEX10 PRKCSH RPS2 FYCO1 MTHFD1L BAIAP2L1 XPNPEP3 PLA2G4A ZMYM2 DNM3 MPZL1 ZMAT4 ZNF652 MBNL2 NCOA7 THSD4
NR6A1 ASXL2 YAP1 SLC22A23 AVL9 ASCC3 COPB2 LGR4 XRN1 PHTF1 NFIB SIL1 FUS ATP11A ATXN1 TBC1D8 TANK MTDH ARHGAP26 RPH3AL LMTK2 GRN TCF20 RSU1 TGFBR2
SCAP YIPF4 PRG2 CXCL5 CEP112 CNKSR3 CELF1 UNK UBTD2 CALU MORF4L2 MYO1B PAPPA SEMA3C ARID2 PHLPP1 GEN1 RPS17 CCDC88A CCDC12 PPP2R2A ACTG1 PTPRK APP CLCN3
RSL1D1 PAIP2 USP34 ZDHHC20 WASHC4 MPRIP CHKA SLC39A11 TNPO1 FMNL2 CCDC91 AGO3 FRMD3 RBM33 AMBRA1 TRIR TACC1 RUFY1 HLTF TMEM65 YME1L1 NBAS DPY19L1 DGKH ARHGEF28
ABL2 SPTLC2 FCGBP MACF1 BCL2L1 TBL1X WDR45 NTN4 RBM26 CNOT4 SFT2D2 FRMD4A ELMO1 RPS16 RPS8 NCOA6 STAT5B IPO7 KIF1B TASOR2 FLNB LPGAT1 PDE8A PRRC2C CEMIP2
MYO9A ATP2B1 ABTB2 PHTF2 ELMOD3 HIF1A NRG1 RPL27A AAGAB RBPMS TRIO WRN QRICH1 PCNX2 AGAP1 CYB5B PLOD3 ADAR ZNF207 BIRC6 TOP2B LURAP1L TTC28 REV3L ECPAS
SEL1L3 SLC7A5 HEATR5B DLG1 DCAF10 NCOA2 LGALS12 RNF111 BPTF ETFA MKLN1 MRTFA EPS8 UBE2Q2 RPS6KA3 SETD5 SH3RF1 SFXN5 NPAS2 TGIF1 CKAP5 SLTM SPRED2 DDX56 KANK1
ZNF518A EGLN1 SHLD1 CSNK1D GRAMD1A ARHGEF12 KATNIP PAFAH1B1 CTNNA1 ZFYVE16 BMPR1B IMPDH1 CP TJP1 URI1 SMAD3 ITSN1 AFF1 LAMB1 MTCL1 TEAD1 CMSS1 EML2 RPL32 SUSD1

Gene set: A549 ENTACAPONE 10UM 24H
